# CPC014 SKB 24H-BRD-K68174511-10.0

Organism: Homo sapiens
Source: Enrichr library LINCS L1000 Chem Pert
Set type: genes differentially expressed after treatment with a drug or compound
Resource: https://clue.io/

Up-regulated or higher (60):
- FBXO5 (F-box protein 5)
- GPER1 (G protein-coupled estrogen receptor 1)
- JPT2 (Jupiter microtubule associated homolog 2)
- DDIT3 (DNA damage inducible transcript 3)
- PPP1R17 (protein phosphatase 1 regulatory subunit 17)
- AKR1A1 (aldo-keto reductase family 1 member A1)
- AKIRIN2-AS1
- ADA (adenosine deaminase)
- SMNDC1 (survival motor neuron domain containing 1)
- ADIPOR2 (adiponectin receptor 2)
- LRPAP1 (LDL receptor related protein associated protein 1)
- BHLHE40 (basic helix-loop-helix family member e40)
- INPP5D (inositol polyphosphate-5-phosphatase D)
- PTGES (prostaglandin E synthase)
- CHML (CHM like Rab escort protein)
- CELF1 (CUGBP Elav-like family member 1)
- CEBPE (CCAAT enhancer binding protein epsilon)
- HSF1 (heat shock transcription factor 1)
- CASP6 (caspase 6)
- DACT1 (dishevelled binding antagonist of beta catenin 1)
- PCM1 (pericentriolar material 1)
- HCCS (holocytochrome c synthase)
- RAB11FIP2 (RAB11 family interacting protein 2)
- MINDY3 (MINDY lysine 48 deubiquitinase 3)
- PPOX (protoporphyrinogen oxidase)
- HCK (HCK proto-oncogene, Src family tyrosine kinase)
- CEP164 (centrosomal protein 164)
- PSMB1 (proteasome 20S subunit beta 1)
- GRIK2 (glutamate ionotropic receptor kainate type subunit 2)
- PRPF18 (pre-mRNA processing factor 18)
- RUVBL1 (RuvB like AAA ATPase 1)
- MPC2 (mitochondrial pyruvate carrier 2)
- CAPN10 (calpain 10)
- KYAT3 (kynurenine aminotransferase 3)
- EDA (ectodysplasin A)
- PGM1 (phosphoglucomutase 1)
- CDC45 (cell division cycle 45)
- TACC2 (transforming acidic coiled-coil containing protein 2)
- FAM182B (family with sequence similarity 182 member B)
- LGI1 (leucine rich glioma inactivated 1)
- ZNF862 (zinc finger protein 862)
- DHX38 (DEAH-box helicase 38)
- ATP5PO (ATP synthase peripheral stalk subunit OSCP)
- TCERG1 (transcription elongation regulator 1)
- CTRL (chymotrypsin like)
- KLHL26 (kelch like family member 26)
- AAMDC (adipogenesis associated Mth938 domain containing)
- GET3 (guided entry of tail-anchored proteins factor 3, ATPase)
- ADRA2B (adrenoceptor alpha 2B)
- ADD3 (adducin 3)
- ITPR1 (inositol 1,4,5-trisphosphate receptor type 1)
- DNAAF2 (dynein axonemal assembly factor 2)
- UBR5 (ubiquitin protein ligase E3 component n-recognin 5)
- BEX4 (brain expressed X-linked 4)
- SKP1 (S-phase kinase associated protein 1)
- ADRA2A (adrenoceptor alpha 2A)
- ASAP2 (ArfGAP with SH3 domain, ankyrin repeat and PH domain 2)
- BLK (BLK proto-oncogene, Src family tyrosine kinase)
- KDR (kinase insert domain receptor)
- SRSF11 (serine and arginine rich splicing factor 11)

Down-regulated or lower (77):
ELAVL4, HLA-B, RARB, FDFT1, DNAJB1, GNB5, BATF, RRP8, DFFB, ADH5, RBM15B, FAT1, CRYBB1, DPF2, CNOT4, TIGAR, TARBP1, DLGAP4, CTNND1, ARHGAP28, CDC42EP1, GAPDH, ESRRA, CBFA2T2, KLHDC2,
DNAH17, CHRDL1, DCAF8, CNIH1, CCDC81, GORASP2, EIF2B2, DLGAP1, ATP8B2, RNMT, ATP5MG, CA12, KRT18, DSG2, AMT, NAXD, ARFIP2, FNDC3B, ELOC, PRKX, IL16, CD55, AMZ2, IRF5, THAP11,
BCAR3, NFIL3, ADH1B, POP4, HBEGF, MCTP1, CALM1, SNCA, ASRGL1, GRID2, KIFBP, MAPKAPK5, CYP1A1, CLSTN1, KIR3DL1, C14orf93, CLCN7, PSME2, CCL18, ADRA1A, HNRNPH2, STIMATE, RAI14, RETREG2, CORO1A,
SHC1, CBLB
